Gene list: BRD-K04887706_AKT-inhibitor-1-2_BT20_3_h_1.11_um
Species: Homo sapiens
Database: Harmonizome dataset LINCS L1000 CMAP Signatures of Differentially Expressed Genes for Small Molecules
Set type: small molecule perturbation
Association: gene-small molecule associations by differential expression of gene following small molecule perturbation
Measurement: gene expression by L1000 assay

Increased expression (20):
CLU FN1 MATN2 IFI27 VNN1 SELENOP ESR1 CD9 PRAME CAP2 CD81 1060P11.3 MYRF SRRM2 SGCB KLRK1 PEG3 CHL1 TUBA1A PRKAR2B

Decreased expression (9):
- COL5A1 (collagen type V alpha 1 chain)
- ALDH7A1 (aldehyde dehydrogenase 7 family member A1)
- OLFM4 (olfactomedin 4)
- SFRP4 (secreted frizzled related protein 4)
- CYP1B1 (cytochrome P450 family 1 subfamily B member 1)
- PTGS2 (prostaglandin-endoperoxide synthase 2)
- MFAP5 (microfibril associated protein 5)
- HSD17B6 (hydroxysteroid 17-beta dehydrogenase 6)
- MDFIC (MyoD family inhibitor domain containing)
